Organism: Homo sapiens
Source: Enrichr library Proteomics Drug Atlas 2023
Set type: proteins whose abundance changes after treatment with a compound
Resource: https://www.nature.com/articles/s41587-022-01539-0

Up-regulated or higher (146):
ABTB2, ACIN1, ACTR1B, AGFG1, AMD1, ANAPC10, ANAPC11, ANKRD39, AP5S1, APOBEC3D, ARG2, ATP6V1G1, AZGP1, BDNF, BLOC1S4, BNIP2, BRK1, BROX, CCDC170, CCDC43, CCND1, CCND3, CCPG1, CELSR1, CEP68,
CHURC1, CKS2, CLASP2, CPOX, CYBA, DCAF10, DCHS1, DENND10, DMTF1, DNAH1, DNAH5, DNAJC14, DPYSL2, ERH, EWSR1, F5, FAM135A, FGD1, FKBP2, FYRD1, GCH1, H1-0, H1-4, HAUS2, HES1,
HIVEP2, HMGCR, HNF4A, HNRNPA1, IER3IP1, INO80D, INVS, KLHL2, KMT2C, LRRC8D, LYST, MAGEA12, MAP3K20, MARK4, MCTP2, MFHAS1, MMACHC, MTMR10, NAA38, NABP2, NBR1, NDFIP1, NDRG2, NLGN2, NT5C3B,
OSCP1, PDGFRL, PEX16, PEX7, PIM1, PLEKHM1, PLK2, PPCDC, PPIE, PPP4C, PRKCZ, PROSER3, PTBP1, PTEN, PUS10, RAP1B, RBKS, RETREG2, RFWD3, RHOC, RNF139, RPL30, RPL37A, SAAL1, SELENOT,
SET, SLC16A7, SLC5A6, SLX4, SMARCD3, SMIM19, SMIM26, SPTBN4, STK33, SUPT7L, SVBP, TCEA2, TIA1, TMEM120A, TMEM192, TMEM219, TMEM41A, TMEM70, TRADD, TTC31, TTC8, UBE2J1, UBE2J2, UQCC1, USP46,
VAPA, VPS26B, WDR47, WDR89, WIPI1, WSB1, XDH, ZBTB44, ZCCHC10, ZDHHC6, ZMYND19, ZNF236, ZNF35, ZNF397, ZNF484, ZNF646, ZNF655, ZNF669, ZNF711, ZNF76, ZNF888

Down-regulated or lower (148):
SBSN, PCLO, LDB1, ISL2, MCM9, RPS19BP1, PMFBP1, DPP8, SAT2, TRNP1, NME6, SLC2A4RG, GDF15, KPNA5, KIF27, TFAP2C, TAB3, MATR3, TLL2, PIEZO2, STK17A, FBXW2, PLAU, MCOLN3, ADCK1,
JUN, DST, AAMDC, RFX2, CELSR3, BICRA, NOTCH3, MYL3, NCOA4, ITGB5, PHC1, NHSL1, ZBTB3, SLC4A11, TRIM3, MYH15, COX10, AP5B1, CMC4, PJA1, HAUS7, TULP3, DENND4B, SETD9, UBE2W,
SYTL2, TNNC2, HSBP1, LRFN3, YPEL5, DTNB, LAMA1, DGKE, RNF220, CHST12, CUL2, ABHD5, ZNF160, NDFIP2, TFDP2, ETNK2, USP27X, CUX2, KALRN, SEPSECS, GTF3C6, COMMD7, ROR1, GUCD1, MT1X,
CCN2, ACTBL2, ANKRD12, ZFP36, GAPDH, ZNF410, LAMA3, DNAH14, ANKRD13D, ZNF544, NR1D2, STK16, RAB30, SIGIRR, RNF115, GNPTG, SYBU, XIRP1, ZFP62, TYRO3, CLIP4, ZNF114, NFKBIE, FAM171B, VWA5B2,
ASTE1, SDC1, RANBP17, CCNDBP1, NDEL1, CHST3, FBXL15, RHOQ, ARSD, TMEM63A, NRM, ZEB1, FRS2, EXTL3, TMCC3, USP43, ZFP64, SNAI1, TNS2, BID, CDCA4, SLC1A1, OTULINL, SEMA3C, GLRX,
PLEKHG1, DKK1, PACC1, RPP14, TRIM9, CALHM2, TLR3, MKS1, CMC1, GPC4, DMWD, ATG13, FGFR1OP2, ATG2A, CEBPA, RPGR, ZNF324, SCAI, F13A1, DSE, PPP1R12B, SLC16A6, GPC1

Set: INT-747
